Set: CPC014 VCAP 6H-t5212475-10.0
Species: Homo sapiens
Database: Enrichr library LINCS L1000 Chem Pert
Set type: genes differentially expressed after treatment with a drug or compound
Resource: https://clue.io/

Up-regulated or higher (119):
- AASS (aminoadipate-semialdehyde synthase)
- ABCA4 (ATP binding cassette subfamily A member 4)
- ABCD3 (ATP binding cassette subfamily D member 3)
- ABL1 (ABL proto-oncogene 1, non-receptor tyrosine kinase)
- ADCY2 (adenylate cyclase 2)
- ADH5 (alcohol dehydrogenase 5 (class III), chi polypeptide)
- AFF1 (ALF transcription elongation factor 1)
- AK2 (adenylate kinase 2)
- AKAP8L (A-kinase anchoring protein 8 like)
- AKIRIN2-AS1
- ANK1 (ankyrin 1)
- ANKRD10 (ankyrin repeat domain 10)
- APOE (apolipoprotein E)
- ARHGAP28 (Rho GTPase activating protein 28)
- ARHGAP35 (Rho GTPase activating protein 35)
- ARID1A (AT-rich interaction domain 1A)
- ATXN2L (ataxin 2 like)
- B9D2 (B9 domain containing 2)
- BBX (BBX high mobility group box domain containing)
- BMP8A (bone morphogenetic protein 8a)
- BSPRY (B-box and SPRY domain containing)
- C11orf71 (chromosome 11 open reading frame 71)
- C19orf53 (chromosome 19 open reading frame 53)
- C1QA (complement C1q A chain)
- C5 (complement C5)
- CA12 (carbonic anhydrase 12)
- CACNG4 (calcium voltage-gated channel auxiliary subunit gamma 4)
- CACNG5 (calcium voltage-gated channel auxiliary subunit gamma 5)
- CALD1 (caldesmon 1)
- CBX4 (chromobox 4)
- CCDC59 (coiled-coil domain containing 59)
- CCL25 (C-C motif chemokine ligand 25)
- CCR9 (C-C motif chemokine receptor 9)
- CDHR1 (cadherin related family member 1)
- CDK2 (cyclin dependent kinase 2)
- CELF3 (CUGBP Elav-like family member 3)
- CENPC (centromere protein C)
- CEP104 (centrosomal protein 104)
- CEP72 (centrosomal protein 72)
- CFAP45 (cilia and flagella associated protein 45)
- CHMP6 (charged multivesicular body protein 6)
- CIZ1 (CDKN1A interacting zinc finger protein 1)
- CLTA (clathrin light chain A)
- COL1A1 (collagen type I alpha 1 chain)
- CRKL (CRK like proto-oncogene, adaptor protein)
- CRTC3 (CREB regulated transcription coactivator 3)
- CRY2 (cryptochrome circadian regulator 2)
- CSF3R (colony stimulating factor 3 receptor)
- CYLD (CYLD lysine 63 deubiquitinase)
- DBH (dopamine beta-hydroxylase)
- DERA (deoxyribose-phosphate aldolase)
- DHTKD1 (dehydrogenase E1 and transketolase domain containing 1)
- DICER1 (dicer 1, ribonuclease III)
- DNAAF2 (dynein axonemal assembly factor 2)
- DNAJC9 (DnaJ heat shock protein family (Hsp40) member C9)
- DPM2 (dolichyl-phosphate mannosyltransferase subunit 2, regulatory)
- DUSP5 (dual specificity phosphatase 5)
- DVL1 (dishevelled segment polarity protein 1)
- ECH1 (enoyl-CoA hydratase 1)
- EDA (ectodysplasin A)
- EDDM3B (epididymal protein 3B)
- EML3 (EMAP like 3)
- ERLIN1 (ER lipid raft associated 1)
- ESR1 (estrogen receptor 1)
- EVL (Enah/Vasp-like)
- FBL (fibrillarin rRNA 2'-O-methyltransferase)
- FOXC2 (forkhead box C2)
- GHR (growth hormone receptor)
- GPR107 (G protein-coupled receptor 107)
- GRN (granulin precursor)
- GTF3C5 (general transcription factor IIIC subunit 5)
- GZMA (granzyme A)
- HDGFL3 (HDGF like 3)
- HEMK1 (HemK methyltransferase 1, mitochondrial release factors N(5)-glutamine)
- HIGD1B (HIG1 hypoxia inducible domain family member 1B)
- HIGD2A (HIG1 hypoxia inducible domain family member 2A)
- HLA-C (major histocompatibility complex, class I, C)
- HNF4G (hepatocyte nuclear factor 4 gamma)
- HOMER2 (homer scaffold protein 2)
- HSP90B1 (heat shock protein 90 beta family member 1)
- HSPH1 (heat shock protein family H (Hsp110) member 1)
- IKBKE (inhibitor of nuclear factor kappa B kinase subunit epsilon)
- IL13RA1 (interleukin 13 receptor subunit alpha 1)
- ITPR1 (inositol 1,4,5-trisphosphate receptor type 1)
- KAT6A (lysine acetyltransferase 6A)
- KCNK1 (potassium two pore domain channel subfamily K member 1)
- KIF18B (kinesin family member 18B)
- KLHL21 (kelch like family member 21)
- LAP3 (leucine aminopeptidase 3)
- LILRB3 (leukocyte immunoglobulin like receptor B3)
- LOXL1 (lysyl oxidase like 1)
- MAGEB2 (MAGE family member B2)
- MAP3K7 (mitogen-activated protein kinase kinase kinase 7)
- MATR3 (matrin 3)
- MELK (maternal embryonic leucine zipper kinase)
- NAXD (NAD(P)HX dehydratase)
- NOTCH1 (notch receptor 1)
- NREP (neuronal regeneration related protein)
- POU5F1P4 (POU class 5 homeobox 1 pseudogene 4)
- PPP1R17 (protein phosphatase 1 regulatory subunit 17)
- PRCP (prolylcarboxypeptidase)
- PTK2B (protein tyrosine kinase 2 beta)
- PWP1 (PWP1 homolog, endonuclein)
- RBM15B (RNA binding motif protein 15B)
- REG1CP (regenerating family member 1 gamma, pseudogene)
- RFX1 (regulatory factor X1)
- RHOV (ras homolog family member V)
- SIRT3 (sirtuin 3)
- SLC2A6 (solute carrier family 2 member 6)
- SMC1A (structural maintenance of chromosomes 1A)
- SORBS3 (sorbin and SH3 domain containing 3)
- SPP1 (secreted phosphoprotein 1)
- SYNGR3 (synaptogyrin 3)
- TCP10L3 (t-complex 10 like 3 (pseudogene))
- TLCD3A (TLC domain containing 3A)
- TMEM258 (transmembrane protein 258)
- UBE3B (ubiquitin protein ligase E3B)
- XK (X-linked Kx blood group antigen, Kell and VPS13A binding protein)
- ZNF586 (zinc finger protein 586)

Down-regulated or lower (43):
- ABCG1 (ATP binding cassette subfamily G member 1)
- ADRA1A (adrenoceptor alpha 1A)
- AGPAT1 (1-acylglycerol-3-phosphate O-acyltransferase 1)
- AKAP13 (A-kinase anchoring protein 13)
- AKT1 (AKT serine/threonine kinase 1)
- ALDH7A1 (aldehyde dehydrogenase 7 family member A1)
- ALDOA (aldolase, fructose-bisphosphate A)
- ANAPC5 (anaphase promoting complex subunit 5)
- ATP5PD (ATP synthase peripheral stalk subunit d)
- AURKA (aurora kinase A)
- CADM3 (cell adhesion molecule 3)
- CALU (calumenin)
- CCDC144A (coiled-coil domain containing 144A)
- CDKN2A (cyclin dependent kinase inhibitor 2A)
- CLEC1B (C-type lectin domain family 1 member B)
- COPB2 (coat protein complex I subunit beta 2)
- CTBP2 (C-terminal binding protein 2)
- DUSP7 (dual specificity phosphatase 7)
- FBN2 (fibrillin 2)
- FGF2 (fibroblast growth factor 2)
- FOXO1 (forkhead box O1)
- FZD7 (frizzled class receptor 7)
- GNPDA1 (glucosamine-6-phosphate deaminase 1)
- GYG2 (glycogenin 2)
- INPP5B (inositol polyphosphate-5-phosphatase B)
- IRF5 (interferon regulatory factor 5)
- KIF3B (kinesin family member 3B)
- KLHL23 (kelch like family member 23)
- LHX1 (LIM homeobox 1)
- LILRB3 (leukocyte immunoglobulin like receptor B3)
- MAPKAPK2 (MAPK activated protein kinase 2)
- MTCL1 (microtubule crosslinking factor 1)
- OXCT1 (3-oxoacid CoA-transferase 1)
- PLEKHH3 (pleckstrin homology, MyTH4 and FERM domain containing H3)
- PLPP3 (phospholipid phosphatase 3)
- PLS1 (plastin 1)
- PMS2P5 (PMS1 homolog 2, mismatch repair system component pseudogene 5)
- RBPMS (RNA binding protein, mRNA processing factor)
- SIRAL2 (SIR2 antiphage like 2)
- SLF2 (SMC5/6 complex localization factor 2)
- SMNDC1 (survival motor neuron domain containing 1)
- WASHC3 (WASH complex subunit 3)
- ZNF451 (zinc finger protein 451)
